Gene list: Chlorhexidine (diacetate)_SW480
Species: Homo sapiens
Database: Harmonizome dataset Tahoe Therapeutics Tahoe 100M Perturbation Atlas
Description: Chlorhexidine (diacetate) perturbation in SW480 cell line (Tahoe Therapeutics)
Set type: drug perturbation
Association: gene-drug perturbation associations by differential expression of gene following drug perturbation
Measurement: gene expression by RNA-seq

Increased expression (100):
- NKD1 (NKD inhibitor of Wnt signaling pathway 1)
- HNRNPA1 (heterogeneous nuclear ribonucleoprotein A1)
- ROBO2 (roundabout guidance receptor 2)
- DST (dystonin)
- MGAT5 (alpha-1,6-mannosylglycoprotein 6-beta-N-acetylglucosaminyltransferase)
- RPS12 (ribosomal protein S12)
- MYH9 (myosin heavy chain 9)
- ROBO1 (roundabout guidance receptor 1)
- SPATA13 (spermatogenesis associated 13)
- ITPR2 (inositol 1,4,5-trisphosphate receptor type 2)
- ATXN1 (ataxin 1)
- SLC2A1 (solute carrier family 2 member 1)
- GBE1 (1,4-alpha-glucan branching enzyme 1)
- DCBLD2 (discoidin, CUB and LCCL domain containing 2)
- ANLN (anillin, actin binding protein)
- SET (SET nuclear proto-oncogene)
- PTPN14 (protein tyrosine phosphatase non-receptor type 14)
- AOPEP (aminopeptidase O (putative))
- ARHGEF12 (Rho guanine nucleotide exchange factor 12)
- SNX9 (sorting nexin 9)
- RPS3 (ribosomal protein S3)
- MACF1 (microtubule actin crosslinking factor 1)
- ZNF292 (zinc finger protein 292)
- RUNX1 (RUNX family transcription factor 1)
- ITGA6 (integrin subunit alpha 6)
- IGF2BP2 (insulin like growth factor 2 mRNA binding protein 2)
- ETNK1 (ethanolamine kinase 1)
- LPP (LIM domain containing preferred translocation partner in lipoma)
- ITGB4 (integrin subunit beta 4)
- PRAG1 (PEAK1 related, kinase-activating pseudokinase 1)
- SERPINE1 (serpin family E member 1)
- RPL26 (ribosomal protein L26)
- AFDN (afadin, adherens junction formation factor)
- TEAD1 (TEA domain transcription factor 1)
- KIZ (kizuna centrosomal protein)
- OGT (O-linked N-acetylglucosamine (GlcNAc) transferase)
- MKI67 (marker of proliferation Ki-67)
- CEMIP2 (cell migration inducing hyaluronidase 2)
- ENO1 (enolase 1)
- EEF2 (eukaryotic translation elongation factor 2)
- SEMA3A (semaphorin 3A)
- MACC1 (MET transcriptional regulator MACC1)
- RERE (arginine-glutamic acid dipeptide repeats)
- RPL3 (ribosomal protein L3)
- LRBA (LPS responsive beige-like anchor protein)
- CD46 (CD46 molecule)
- RPL37A (ribosomal protein L37a)
- ITGA2 (integrin subunit alpha 2)
- RPL23 (ribosomal protein L23)
- PROX1 (prospero homeobox 1)
- ANKRD36 (ankyrin repeat domain 36)
- PCCA (propionyl-CoA carboxylase subunit alpha)
- ANKRD28 (ankyrin repeat domain 28)
- TPM3 (tropomyosin 3)
- YEATS2 (YEATS domain containing 2)
- ESYT2 (extended synaptotagmin 2)
- NDRG1 (N-myc downstream regulated 1)
- ABHD2 (abhydrolase domain containing 2, acylglycerol lipase)
- LDHA (lactate dehydrogenase A)
- ZBTB20 (zinc finger and BTB domain containing 20)
- KLF6 (KLF transcription factor 6)
- KDM7A (lysine demethylase 7A)
- RAD51B (RAD51 paralog B)
- PHLDA1 (pleckstrin homology like domain family A member 1)
- TGFBR2 (transforming growth factor beta receptor 2)
- RPS2 (ribosomal protein S2)
- DSPP (dentin sialophosphoprotein)
- NAV2 (neuron navigator 2)
- RPS7 (ribosomal protein S7)
- TXNIP (thioredoxin interacting protein)
- AVL9 (AVL9 cell migration associated)
- UACA (uveal autoantigen with coiled-coil domains and ankyrin repeats)
- BACE2 (beta-secretase 2)
- TNS4 (tensin 4)
- ASAP2 (ArfGAP with SH3 domain, ankyrin repeat and PH domain 2)
- SRSF5 (serine and arginine rich splicing factor 5)
- ANXA3 (annexin A3)
- MAML2 (mastermind like transcriptional coactivator 2)
- HDAC4 (histone deacetylase 4)
- RPS17 (ribosomal protein S17)
- CTNND1 (catenin delta 1)
- SAMD4A (sterile alpha motif domain containing 4A)
- ARGLU1 (arginine and glutamate rich 1)
- CMIP (c-Maf inducing protein)
- PABPC1 (poly(A) binding protein cytoplasmic 1)
- HSPA8 (heat shock protein family A (Hsp70) member 8)
- PHC3 (polyhomeotic homolog 3)
- AKAP9 (A-kinase anchoring protein 9)
- NCEH1 (neutral cholesterol ester hydrolase 1)
- RBM26 (RNA binding motif protein 26)
- ITPRID2 (ITPR interacting domain containing 2)
- DOCK5 (dedicator of cytokinesis 5)
- ASPH (aspartate beta-hydroxylase)
- MINK1 (misshapen like kinase 1)
- YAP1 (Yes1 associated transcriptional regulator)
- AKAP13 (A-kinase anchoring protein 13)
- UBA6 (ubiquitin like modifier activating enzyme 6)
- ANO6 (anoctamin 6)
- KMT2C (lysine methyltransferase 2C)
- MYCBP2 (MYC binding protein 2)

Decreased expression (100):
- GAPDH (glyceraldehyde-3-phosphate dehydrogenase)
- INTS6 (integrator complex subunit 6)
- PTMA (prothymosin alpha)
- VCL (vinculin)
- ACTG1 (actin gamma 1)
- RPS6 (ribosomal protein S6)
- RPS24 (ribosomal protein S24)
- CCND1 (cyclin D1)
- HSPA5 (heat shock protein family A (Hsp70) member 5)
- TPT1 (tumor protein, translationally-controlled 1)
- HSP90B1 (heat shock protein 90 beta family member 1)
- IARS1 (isoleucyl-tRNA synthetase 1)
- HSPD1 (heat shock protein family D (Hsp60) member 1)
- SCD (stearoyl-CoA desaturase)
- SLC2A3 (solute carrier family 2 member 3)
- TMSB10 (thymosin beta 10)
- AHNAK (AHNAK nucleoprotein)
- PKM (pyruvate kinase M1/2)
- EIF4A1 (eukaryotic translation initiation factor 4A1)
- TAF1D (TATA-box binding protein associated factor, RNA polymerase I subunit D)
- GNAS (GNAS complex locus)
- RPS23 (ribosomal protein S23)
- RPS5 (ribosomal protein S5)
- GMDS (GDP-mannose 4,6-dehydratase)
- SLC38A2 (solute carrier family 38 member 2)
- CANX (calnexin)
- POTEF (POTE ankyrin domain family member F)
- RTN3 (reticulon 3)
- S100A10 (S100 calcium binding protein A10)
- FUS (FUS DNA/RNA binding protein)
- POLR2A (RNA polymerase II subunit A)
- HMGB1 (high mobility group box 1)
- KRT8 (keratin 8)
- KRT18 (keratin 18)
- H1-0 (H1.0 linker histone)
- CDK6 (cyclin dependent kinase 6)
- STAU1 (staufen double-stranded RNA binding protein 1)
- UBB (ubiquitin B)
- RPLP0 (ribosomal protein lateral stalk subunit P0)
- RPL28 (ribosomal protein L28)
- DEK (DEK proto-oncogene)
- AKAP12 (A-kinase anchoring protein 12)
- PERP (p53 apoptosis effector related to PMP22)
- GNB1 (G protein subunit beta 1)
- TUBA1B (tubulin alpha 1b)
- HNRNPA2B1 (heterogeneous nuclear ribonucleoprotein A2/B1)
- MORF4L2 (mortality factor 4 like 2)
- RPS21 (ribosomal protein S21)
- RPL14 (ribosomal protein L14)
- VTI1A (vesicle transport through interaction with t-SNAREs 1A)
- EIF1 (eukaryotic translation initiation factor 1)
- RPS11 (ribosomal protein S11)
- ATP5F1B (ATP synthase F1 subunit beta)
- DDX17 (DEAD-box helicase 17)
- APLP2 (amyloid beta precursor like protein 2)
- UBAP2 (ubiquitin associated protein 2)
- ABLIM1 (actin binding LIM protein 1)
- THOC2 (THO complex subunit 2)
- LRPPRC (leucine rich pentatricopeptide repeat containing)
- TMSB4X (thymosin beta 4 X-linked)
- GARS1 (glycyl-tRNA synthetase 1)
- TUBB (tubulin beta class I)
- CHCHD2 (coiled-coil-helix-coiled-coil-helix domain containing 2)
- CCT4 (chaperonin containing TCP1 subunit 4)
- RPL27A (ribosomal protein L27a)
- DDX5 (DEAD-box helicase 5)
- HDLBP (high density lipoprotein binding protein)
- TRA2A (transformer 2 alpha homolog)
- RPLP1 (ribosomal protein lateral stalk subunit P1)
- EIF4G2 (eukaryotic translation initiation factor 4 gamma 2)
- IER3 (immediate early response 3)
- TRMT11 (tRNA methyltransferase 11)
- SLC1A5 (solute carrier family 1 member 5)
- BZW1 (basic leucine zipper and W2 domains 1)
- ARL6IP1 (ARL6 interacting reticulophagy regulator 1)
- RBM39 (RNA binding motif protein 39)
- RPS16 (ribosomal protein S16)
- NPR2 (natriuretic peptide receptor 2)
- RPL32 (ribosomal protein L32)
- TOP1 (DNA topoisomerase I)
- NFAT5 (nuclear factor of activated T cells 5)
- MT1E (metallothionein 1E)
- ANXA2 (annexin A2)
- PTGES3 (prostaglandin E synthase 3)
- YWHAB (tyrosine 3-monooxygenase/tryptophan 5-monooxygenase activation protein beta)
- PDLIM5 (PDZ and LIM domain 5)
- MED13 (mediator complex subunit 13)
- TPM4 (tropomyosin 4)
- CTNNA1 (catenin alpha 1)
- SMURF2 (SMAD specific E3 ubiquitin protein ligase 2)
- YWHAE (tyrosine 3-monooxygenase/tryptophan 5-monooxygenase activation protein epsilon)
- MTHFD1L (methylenetetrahydrofolate dehydrogenase (NADP+ dependent) 1 like)
- ZSWIM6 (zinc finger SWIM-type containing 6)
- HSPH1 (heat shock protein family H (Hsp110) member 1)
- SLC30A1 (solute carrier family 30 member 1)
- WASF2 (WASP family member 2)
- TPI1 (triosephosphate isomerase 1)
- RPS25 (ribosomal protein S25)
- EIF5B (eukaryotic translation initiation factor 5B)
- LOC102724023 (glutamine amidotransferase class 1 domain containing 3B)
